Gene list: Adagrasib_COLO 205
Species: Homo sapiens
Database: Harmonizome dataset Tahoe Therapeutics Tahoe 100M Perturbation Atlas
Description: Adagrasib perturbation in COLO 205 cell line (Tahoe Therapeutics)
Set type: drug perturbation
Association: gene-drug perturbation associations by differential expression of gene following drug perturbation
Measurement: gene expression by RNA-seq

Increased expression (100):
- SCD (stearoyl-CoA desaturase)
- LMO7 (LIM domain 7)
- UBC (ubiquitin C)
- MBNL2 (muscleblind like splicing regulator 2)
- FNDC3B (fibronectin type III domain containing 3B)
- HSPA5 (heat shock protein family A (Hsp70) member 5)
- ATP1B1 (ATPase Na+/K+ transporting subunit beta 1)
- FOS (Fos proto-oncogene, AP-1 transcription factor subunit)
- MACC1 (MET transcriptional regulator MACC1)
- EZR (ezrin)
- DNAJC15 (DnaJ heat shock protein family (Hsp40) member C15)
- MGAT5 (alpha-1,6-mannosylglycoprotein 6-beta-N-acetylglucosaminyltransferase)
- VEGFA (vascular endothelial growth factor A)
- CANX (calnexin)
- CALR (calreticulin)
- ATP2C2 (ATPase secretory pathway Ca2+ transporting 2)
- ENO1 (enolase 1)
- HSP90B1 (heat shock protein 90 beta family member 1)
- SYNE2 (spectrin repeat containing nuclear envelope protein 2)
- TRIM2 (tripartite motif containing 2)
- ZKSCAN1 (zinc finger with KRAB and SCAN domains 1)
- AHNAK (AHNAK nucleoprotein)
- PPP1R15A (protein phosphatase 1 regulatory subunit 15A)
- ZMYND8 (zinc finger MYND-type containing 8)
- SPATA13 (spermatogenesis associated 13)
- FDPS (farnesyl diphosphate synthase)
- EPS8 (EGFR pathway substrate 8, signaling adaptor)
- P4HA1 (prolyl 4-hydroxylase subunit alpha 1)
- APOL1 (apolipoprotein L1)
- SPTBN1 (spectrin beta, non-erythrocytic 1)
- FNIP1 (folliculin interacting protein 1)
- P4HB (prolyl 4-hydroxylase subunit beta)
- FTH1 (ferritin heavy chain 1)
- JUN (Jun proto-oncogene, AP-1 transcription factor subunit)
- ANXA2 (annexin A2)
- GNPDA1 (glucosamine-6-phosphate deaminase 1)
- AKAP13 (A-kinase anchoring protein 13)
- HSP90AB1 (heat shock protein 90 alpha family class B member 1)
- ANXA1 (annexin A1)
- CDHR2 (cadherin related family member 2)
- SEC24D (SEC24 homolog D, COPII component)
- HMGCS1 (3-hydroxy-3-methylglutaryl-CoA synthase 1)
- GOLGB1 (golgin B1)
- LDHA (lactate dehydrogenase A)
- HSPA9 (heat shock protein family A (Hsp70) member 9)
- H1-0 (H1.0 linker histone)
- KLF5 (KLF transcription factor 5)
- GBE1 (1,4-alpha-glucan branching enzyme 1)
- COPA (coat protein complex I subunit alpha)
- GFPT1 (glutamine--fructose-6-phosphate transaminase 1)
- NEDD9 (neural precursor cell expressed, developmentally down-regulated 9)
- SREBF2 (sterol regulatory element binding transcription factor 2)
- PGK1 (phosphoglycerate kinase 1)
- NT5C3A (5'-nucleotidase, cytosolic IIIA)
- BAIAP2L1 (BAR/IMD domain containing adaptor protein 2 like 1)
- SEC61A1 (SEC61 translocon subunit alpha 1)
- TMSB4X (thymosin beta 4 X-linked)
- LRRFIP1 (LRR binding FLII interacting protein 1)
- PACSIN2 (protein kinase C and casein kinase substrate in neurons 2)
- KIF16B (kinesin family member 16B)
- ERO1A (endoplasmic reticulum oxidoreductase 1 alpha)
- RAB1A (RAB1A, member RAS oncogene family)
- PLOD2 (procollagen-lysine,2-oxoglutarate 5-dioxygenase 2)
- RBCK1 (RANBP2-type and C3HC4-type zinc finger containing 1)
- HDLBP (high density lipoprotein binding protein)
- DSPP (dentin sialophosphoprotein)
- DNAJC3 (DnaJ heat shock protein family (Hsp40) member C3)
- MYH9 (myosin heavy chain 9)
- SDCBP2 (syndecan binding protein 2)
- CMPK1 (cytidine/uridine monophosphate kinase 1)
- DSCAM (DS cell adhesion molecule)
- EPSTI1 (epithelial stromal interaction 1)
- IGFBP3 (insulin like growth factor binding protein 3)
- SEC31A (SEC31 homolog A, COPII component)
- PMM2 (phosphomannomutase 2)
- TUT7 (terminal uridylyl transferase 7)
- GOLGA4 (golgin A4)
- ARHGEF38 (Rho guanine nucleotide exchange factor 38)
- HLA-E (major histocompatibility complex, class I, E)
- KLF6 (KLF transcription factor 6)
- DUSP10 (dual specificity phosphatase 10)
- BHLHE40 (basic helix-loop-helix family member e40)
- PKM (pyruvate kinase M1/2)
- STYXL2 (serine/threonine/tyrosine interacting like 2)
- CSDE1 (cold shock domain containing E1)
- ADM (adrenomedullin)
- NFE2L1 (NFE2 like bZIP transcription factor 1)
- NDEL1 (nudE neurodevelopment protein 1 like 1)
- MORF4L2 (mortality factor 4 like 2)
- ERBIN (erbb2 interacting protein)
- INSIG1 (insulin induced gene 1)
- RAB6A (RAB6A, member RAS oncogene family)
- ADIPOR2 (adiponectin receptor 2)
- KRT18 (keratin 18)
- STARD4 (StAR related lipid transfer domain containing 4)
- SLC2A1 (solute carrier family 2 member 1)
- ZNF292 (zinc finger protein 292)
- SRRM2 (serine/arginine repetitive matrix 2)
- PADI1 (peptidyl arginine deiminase 1)
- SPDYA (speedy/RINGO cell cycle regulator family member A)

Decreased expression (100):
- C6orf132 (chromosome 6 open reading frame 132)
- RPL35A (ribosomal protein L35a)
- RUNX1 (RUNX family transcription factor 1)
- HLA-B (major histocompatibility complex, class I, B)
- RNF43 (ring finger protein 43)
- MEIS2 (Meis homeobox 2)
- RPS6 (ribosomal protein S6)
- B2M (beta-2-microglobulin)
- RPLP1 (ribosomal protein lateral stalk subunit P1)
- STAT1 (signal transducer and activator of transcription 1)
- ELF3 (E74 like ETS transcription factor 3)
- NRIP1 (nuclear receptor interacting protein 1)
- PTBP3 (polypyrimidine tract binding protein 3)
- NCKAP5 (NCK associated protein 5)
- VCL (vinculin)
- CHST11 (carbohydrate sulfotransferase 11)
- GPRC5A (G protein-coupled receptor class C group 5 member A)
- EGR1 (early growth response 1)
- SAMD12 (sterile alpha motif domain containing 12)
- LUC7L3 (LUC7 like 3 pre-mRNA splicing factor)
- LRCH1 (leucine rich repeats and calponin homology domain containing 1)
- STK24 (serine/threonine kinase 24)
- PAN3 (poly(A) specific ribonuclease subunit PAN3)
- RPL34 (ribosomal protein L34)
- PABPC1 (poly(A) binding protein cytoplasmic 1)
- WSB1 (WD repeat and SOCS box containing 1)
- TRERF1 (transcriptional regulating factor 1)
- GAPDH (glyceraldehyde-3-phosphate dehydrogenase)
- KPNB1 (karyopherin subunit beta 1)
- POLR2A (RNA polymerase II subunit A)
- SNTB1 (syntrophin beta 1)
- DDX17 (DEAD-box helicase 17)
- TMSB10 (thymosin beta 10)
- ENOX1 (ecto-NOX disulfide-thiol exchanger 1)
- RIGI (RNA sensor RIG-I)
- FOXP1 (forkhead box P1)
- RPS19 (ribosomal protein S19)
- YAP1 (Yes1 associated transcriptional regulator)
- PATJ (PATJ crumbs cell polarity complex component)
- HMGB1 (high mobility group box 1)
- SP100 (SP100 nuclear body protein)
- NFKBIZ (NFKB inhibitor zeta)
- FAF1 (Fas associated factor 1)
- BPTF (bromodomain PHD finger transcription factor)
- BICRAL (BICRA like chromatin remodeling complex associated protein)
- AHI1 (Abelson helper integration site 1)
- IFI6 (interferon alpha inducible protein 6)
- PLSCR2 (phospholipid scramblase 2)
- CPEB4 (cytoplasmic polyadenylation element binding protein 4)
- SMC4 (structural maintenance of chromosomes 4)
- FUS (FUS DNA/RNA binding protein)
- DIAPH3 (diaphanous related formin 3)
- SLC12A2 (solute carrier family 12 member 2)
- HLA-C (major histocompatibility complex, class I, C)
- MAN1A1 (mannosidase alpha class 1A member 1)
- RPLP2 (ribosomal protein lateral stalk subunit P2)
- N4BP2L2 (NEDD4 binding protein 2 like 2)
- SHB (SH2 domain containing adaptor protein B)
- EPHB2 (EPH receptor B2)
- MPHOSPH8 (M-phase phosphoprotein 8)
- ATP11A (ATPase phospholipid transporting 11A)
- ZNFX1 (zinc finger NFX1-type containing 1)
- TC2N (tandem C2 domains, nuclear)
- SPIDR (scaffold protein involved in DNA repair)
- ANKRD10 (ankyrin repeat domain 10)
- MAP3K5 (mitogen-activated protein kinase kinase kinase 5)
- TOP2A (DNA topoisomerase II alpha)
- B4GALT5 (beta-1,4-galactosyltransferase 5)
- RPS29 (ribosomal protein S29)
- NCOA7 (nuclear receptor coactivator 7)
- RPL31 (ribosomal protein L31)
- SGK1 (serum/glucocorticoid regulated kinase 1)
- DDX60L (DExD/H-box 60 like)
- PHIP (PHIP subunit of CUL4-Ring ligase complex)
- ADNP (activity dependent neuroprotector homeobox)
- LOC112694756 (uncharaterized LOC112694756)
- RHOBTB3 (Rho related BTB domain containing 3)
- RPS28 (ribosomal protein S28)
- RAD51B (RAD51 paralog B)
- VWA8 (von Willebrand factor A domain containing 8)
- TXNIP (thioredoxin interacting protein)
- ACTN4 (actinin alpha 4)
- RPS24 (ribosomal protein S24)
- SAA2 (serum amyloid A2)
- MYO1E (myosin IE)
- KMT2E (lysine methyltransferase 2E (inactive))
- SMYD3 (SET and MYND domain containing 3)
- RBM25 (RNA binding motif protein 25)
- PLCB1 (phospholipase C beta 1)
- CLYBL (citramalyl-CoA lyase)
- GUCA1B (guanylate cyclase activator 1B)
- VDAC1 (voltage dependent anion channel 1)
- RPL36 (ribosomal protein L36)
- NCALD (neurocalcin delta)
- RNF213 (ring finger protein 213)
- IL20RA (interleukin 20 receptor subunit alpha)
- RABGAP1L (RAB GTPase activating protein 1 like)
- SEC62 (SEC62 preprotein translocation factor)
- HDAC8 (histone deacetylase 8)
- YWHAB (tyrosine 3-monooxygenase/tryptophan 5-monooxygenase activation protein beta)
